CPC006 VCAP 24H-BRD-K15563106-177.6
Homo sapiens, Enrichr library LINCS L1000 Chem Pert

Set type: genes differentially expressed after treatment with a drug or compound
Resource: https://clue.io/

Up-regulated or higher (34):
AASS, ABCA1, ACSF2, ANKRD12, ARL4C, ARMC9, BEX4, C11orf71, CASKIN2, CD40, CD81, CHRNA9, CLN3, COMT, CPA4, CPNE6, CRTC3, CRY2, CUL9, EP300, FGF14, GDI2, HEMK1, KCND3, METTL4,
NOC2L, P2RY2, PLPP1, PPARG, PPIA, RPAP1, SKIC2, SMYD3, TMEM267

Down-regulated or lower (16):
- AFF1 (ALF transcription elongation factor 1)
- AP3S2 (adaptor related protein complex 3 subunit sigma 2)
- BATF (basic leucine zipper ATF-like transcription factor)
- CA14 (carbonic anhydrase 14)
- CCHCR1 (coiled-coil alpha-helical rod protein 1)
- DAXX (death domain associated protein)
- DSG2 (desmoglein 2)
- GPR65 (G protein-coupled receptor 65)
- IFT22 (intraflagellar transport 22)
- IPPK (inositol-pentakisphosphate 2-kinase)
- KLHL27 (kelch like family member 27)
- ME2 (malic enzyme 2)
- NQO2 (N-ribosyldihydronicotinamide:quinone dehydrogenase 2)
- ODR4 (odr-4 GPCR localization factor homolog)
- PTPRC (protein tyrosine phosphatase receptor type C)
- ZKSCAN5 (zinc finger with KRAB and SCAN domains 5)
